Genes Down-Regulated In HdhQ150 Vs WT Mice GSE139847
Mus musculus, Enrichr library HDSigDB Mouse 2021

Study: GSE139847
Set type: gene signatures collected for Huntington's disease research
Resource: https://www.hdinhd.org/

Genes (285):
Abi3bp, Actb, Actn2, Acvr1c, Acvrl1, Adamts3, Adcy5, Adora2a, Adra2c, Aldh1a7, Ankrd63, Arel1, Arhgap10, Arhgef10l, Arhgef39, Arl4d, Asic4, Aspa, Atp2b1, Avpi1, Baiap2, Bcr, Bok, C1qtnf4, C1qtnf5,
Cacna2d3, Camk4, Cap1, Cbr3, Cbs, Ccdc187, Ccdc85b, Ccdc88c, Ccm2, Cd4, Cdk19, Chchd10, Chrm4, Ciart, Ckb, Cldn11, Clec12a, Clspn, Cnr1, Cntnap3, Col11a2, Cox8a, Cplx1, Cpne9, Csrp1,
Dbndd2, Dbp, Ddit4l, Ddx11, Desi1, Dlgap3, Dlx6, Dmkn, Drd1, Drd2, Dusp1, Egr2, Egr4, Elapor1, Epha8, Erbin, Fa2h, Fam110b, Fam184b, Fam98c, Fbxl16, Fgf3, Fgfr2, Foxp1, Fth1,
Gabrd, Gatm, Gdpd5, Gipc2, Git1, Glul, Gng7, Gpr139, Gpr6, Gpr83, Gpr88, Gprin3, Gpx6, Grin2c, Grm3, Grm4, Gsg1l, Hapln2, Hipk4, Hlf, Hmbs, Hpca, Hrh3, Htra1, Id4,
Ido1, Ier5, Ier5l, Ighm, Igsf9, Il33, Inf2, Inpp5j, Itga5, Itpr1, Jcad, Junb, Kazn, Kcnab1, Kcnab3, Kcnh4, Kcnip2, Kcnj4, Kcnk1, Kcnk13, Kcnq5, Kcnt1, Kctd1, Kctd17, Kdm3a,
Kdm4b, Kif17, Klf9, Klk6, Krt10, Krt9, Lgi2, Lingo3, Litaf, Lmo2, Lrrc10b, Lrrk2, Lynx1, Lzts3, Mafa, Mal, Map6d1, Map7, Mapk4, Mbp, Mcam, Meis2, Mgat4b, Mgll, Mtcl1,
Mxd1, Mxi1, Myo18a, N4bp3, Nat8l, Ndn, Ndrg4, Neat1, Nefm, Neto2, Nexn, Ngef, Npas2, Npas4, Npy, Osbpl3, Pantr1, Papln, Pcp4, Pcp4l1, Pde10a, Pde1b, Pde7b, Pde8a, Pdlim2,
Pdp1, Pdyn, Pdzd2, Penk, Phactr1, Pim3, Plk5, Pllp, Pmepa1, Pmp22, Pou3f1, Ppp1ca, Ppp1cc, Ppp1r12c, Ppp1r16b, Ppp1r1a, Ppp1r1b, Ppp1r9b, Ppp3ca, Ppp4r4, Prkcb, Prkch, Prr18, Psd, Ptch2,
Ptpn5, Ptpn7, Qdpr, Rap1gap, Rapgef4, Rarb, Rasd2, Rasgrp2, Rasl10b, Rassf3, Rbck1, Rbp4, Rem2, Rgs11, Rgs4, Rgs9, Rhobtb2, Rhog, Rnf207, Rpl18a, Rps19, Rps6ka4, Rxrg, Ryr1, Sack1d,
Sbsn, Scara3, Scn4b, Sec14l1, Sec14l3, Sema5b, Serpina9, Sgk1, Sgk3, Sh2d5, Sh3rf2, Shank3, Shb, Slain1, Slc24a2, Slc35d3, Slc4a11, Slmap, Smg5, Smpd3, Snx25, Spry2, Srrt, Ssbp4, Stac2,
Stard10, Strip2, Strn, Sun2, Syndig1l, Syt12, Syt2, Syt6, Tbc1d8, Tcf7, Tesc, Tgfa, Thbs4, Them6, Tmem200b, Tmod1, Tmprss6, Tpm2, Trim59, Trnp1, Tspan2, Ttyh1, Upb1, Uqcrq, Usp2,
Usp28, Vrk1, Vwa7, Wfs1, Wipf3, Wnk4, Wnt8b, Zfpm1, Zfyve28, Zswim6
